Organism: Homo sapiens
Source: Enrichr library Gene Perturbations from GEO
Set type: genes differentially expressed after knockdown, knockout, mutation or overexpression of the named gene
Resource: http://www.ncbi.nlm.nih.gov/geo/

Up-regulated or higher (290):
SCHIP1, SYTL4, NAA15, DPH2, HOXC8, LAYN, DENND2A, COX7C, CDH13, NIFK, PMPCA, B4GALT5, H2AC18, CHML, UAP1, NOCT, LPXN, RRS1, EMC1, ZBTB20, API5, BHLHE40, RCAN1, NNMT, MYL2,
TMEM65, FRMD6, TRMT1, MEF2D, VGLL3, OAT, LPIN1, S100A16, RSL24D1, SNHG8, PDLIM1, RABL6, LRRN1, C19orf33, NEU1, CSPP1, EBI3, DRAM1, MANBA, BIN1, EPHB1, KRT17, ARMH4, RNY4, SNORA63,
SEMA4D, LIMA1, CCDC90B, TRIAP1, NCSTN, ERRFI1, TULP3, C5orf46, H1-2, AGA, ARL14, LTV1, ACTR1B, H2AC19, AEN, CD44, CCDC148, PLXNA1, KDM3A, SERPINB7, NPPB, RNA28S5, ST6GALNAC5, COTL1, FOXD1,
ELAPOR1, MICAL2, SFTA1P, ARPC3, PPP3CA-DT, TOMM40, TRIML2, DUSP19, H2AC6, CDO1, SLC2A1, GLT8D2, KRT16, AFP, RRP15, PHLDB2, SOWAHC, MAGT1, S100A4, DANCR, TTLL12, CMTM3, ACTA2, LCAT, GDF15,
EFCAB14, LIPA, PSME3, AOC4P, LAMC2, CLDN1, ZNFX1, ANXA10, MARCHF4, SPARC, ANXA4, SLC27A1, ZMAT3, AOX1, SLC20A2, IL32, H4C8, DEPP1, TRIM8, AATF, TRIB1, PEX11B, MRPL52, TIMM8A, XXYLT1,
MFSD1, PTPRM, DUSP3, MXD4, COQ8A, SERPINE1, TUBB6, GADD45A, CLIP4, FEM1C, RRP12, H2AC20, TRMT6, QPCTL, KLF5, PLAGL1, SNORA26, DPY19L2, PI3, DPYSL3, DAGLB, MFAP5, F3, SLC7A5, PCF11,
SLCO1B3, CCBE1, TENT5A, INPP1, SNAPC1, RGS7, AUH, KLF6, MYC, SNORA24, SNORA73B, PDXK, PDGFC, RIPOR2, MAP3K7CL, H2BC12, EZR, H3-3B, TAGLN, PHLDA3, VASN, NAGLU, RAB15, GAS1, SNORA33,
CORO1C, SFN, HSPB3, HMGCR, MLEC, IREB2, GPC1, HBEGF, WDR36, SLC7A1, HIF1A, ARHGAP1, CHST7, CCDC86, REEP5, EGR1, EMP1, NCEH1, WNT5B, MSMO1, COL3A1, CFAP58, SACK1H, SEL1L3, POLE3,
PPM1D, ALCAM, SNHG12, HHAT, PPCS, SLC25A37, HSD17B7, TRIM51, CDKN1A, SNAI2, COL8A1, PIGU, SLC5A6, SNORD14B, SDC4, SYNJ2BP, CDA, PTPRR, BTG2, ACTG2, DUSP14, DIS3L, IRF1, KLHL24, CNN1,
TMBIM4, PANX1, SPRING1, TMEM45A, SERTAD1, FLNC, BCYRN1, PIK3IP1, TNNT2, KLF2, C10orf67, ZNF524, RNVU1-18, MYOF, RRM2B, FJX1, TDRD1, H2BC11, PLK2, IGFBP5, SNORD49A, DYSF, SYTL3, ATF5, MMP9,
CPOX, SRPRB, ADAMTS3, RNU1-3, MOB3B, ADAMTS6, LCP1, ERLIN1, SLC5A8, JADE2, CITED2, GPATCH4, PLA2G4C, DAB2, GLIPR1, LOC645166, NIPAL3, PPP1R18, TAX1BP3, LRRFIP1, KRT34, CDK6, MFNG, POGLUT1, DHCR7,
BCL2L1, SNORD12C, ITCH-IT1, SEMA6A, H2BC5, NFKBIE, WDR77, SLC2A3, SGK1, DRC9, SNORA73A, OSMR, NBN, CATSPER1, ZFHX3

Down-regulated or lower (309):
AASDHPPT, ABCA13, ACAA2, ACADL, ADAMTS5, ADRB2, AFF3, AGPS, AKR1C3, ALDH1A1, ALOX5AP, ANAPC13, ANG, ANOS1, ARHGAP21, ARHGAP44, ARHGDIA, ARHGEF2, ARL1, ASAP3, ATP1B1, AURKB, BCL7B, BEX1, BIRC5,
BLVRB, BMP6, BPIFB4, C1orf54, C1orf74, C1QL1, C1QL4, C22orf39, C3orf70, C9orf40, CA2, CABP7, CALM1, CALM3, CAMK2N1, CBX5, CBX6, CCM2L, CCN3, CCNA2, CCNG2, CDCA3, CDH11, CDH12, CELSR2,
CEP72, CERS6, CFD, CGNL1, CHD5, CHEK1, CHN1, CLDND2, CLIC3, CLIC4, CNTNAP2, COBLL1, CORO1A, CPE, CRABP2, CRIP2, CTDSP2, CUTC, CXADR, CXCL14, CXXC5, CYP24A1, DBNDD1, DCPH1, DESI2,
DHDH, DIPK1A, DNAJC1, DNM3, DOK1, DPYSL2, EBF1, EFEMP2, EFHD1, ELL2, EPB41L3, EPDR1, ESPL1, EVA1A, FAM171A1, FBLN1, FGFRL1, FHL1, FIBCD1, FIMP1, FLOT1, FOXO1, FOXS1, FZD4, GABARAPL1,
GADD45B, GCGR, GMFB, GNA13, GNE, GNG11, GPC2, GPKOW, GPSM2, GPX3, GSTT1, GTF2E1, GTF2IP1, HAPLN1, HDDC3, HEG1, HERC5, HLA-DMB, HOXA10, HOXA11, HOXA13, HOXA5, HOXB5, HOXD10, HS3ST3A1,
HTR2A, ID1, IFI44, IFI44L, IFNGR2, IGF2R, IGSF3, INHBE, INTS7, IRF2BPL, ISG20, ITM2C, JAZF1, JDP2, JPT1, KAZALD1, KBTBD11, KCNK1, KIF15, KIF20A, KLHL2, KPNA3, KRT80, KRT81, LAMB2,
LEMD3, LGR4, LIMCH1, LIN7C, LLGL1, LMO4, LOC730101, LPL, LRIG1, MACROH2A2, MAP2K6, MAPK6, MATN2, MB21D2, MCU, MDK, ME1, MELK, METTL15, MIR1915HG, MKX, MLLT11, MMD, MXD3, MYB,
MYO10, NCAPG, NCS1, NDC80, NES, NFIB, NFKBIZ, NFYC, NIPSNAP3A, NOTCH3, NPTN, NREP, NTF3, NTM, NUAK1, NUPR1, NXN, NYNRIN, OBI1, OIP5, OIP5-AS1, OR11H6, OSBPL10, PABPC4L, PAFAH1B1,
PALM3, PALS1, PAPPA, PCDH18, PDGFRL, PDZD4, PGF, PGRMC1, PHGDH, PLK4, PMP22, PPP2R3C, PPP3CB, PPP3R1, PRDX3, PRIM1, PRR16, PRRT2, PRRT3, PRTFDC1, PTGFRN, PTPN12, PURB, RAB26, RAB8B,
RASD2, RASIP1, RDX, RECQL, RGMA, RHBDL3, RHOBTB3, RHOU, RIMS2, RNF113A, RNF150, RUSC2, S1PR5, SACK1D, SACM1L, SAMD11, SAMD14, SAPCD2, SBK1, SBSPON, SCNN1A, SDC2, SEMA3F, SEPTIN3, SFRP1,
SH3GLB1, SIX4, SLC16A3, SLC1A3, SLC25A10, SLC29A4, SLC2A12, SLC35A5, SLC7A10, SLC8A2, SLN, SMAD6, SOX18, SOX4, SRP9, SSR1, STC1, STK26, STX10, SUGCT, SWAP70, SYS1, TAX1BP1, TBC1D19, TCEAL2,
TEAD2, TGFBI, TGOLN2, TINF2, TLCD4, TLL1, TMEFF1, TMEM131L, TMEM255A, TMEM37, TMT1A, TOX2, TP53INP2, TRAM1, TRAM2, TRIM2, TRIM37, TSPO, TUBB2A, TUBB2B, TUBB4A, TXNRD1, TYMSOS, UBB, UBE2T,
VGLL4, VLDLR-AS1, VMP1, VPS37D, VTA1, WSB2, YES1, ZCCHC24, ZFHX4

Gene list: CHEK1 KD human GSE54267 sample 698
Study: GSE54267
